Doxycycline (monohydrate)_MIA PaCa-2
Homo sapiens, Harmonizome dataset Tahoe Therapeutics Tahoe 100M Perturbation Atlas

Doxycycline (monohydrate) perturbation in MIA PaCa-2 cell line (Tahoe Therapeutics)

Set type: drug perturbation
Association: gene-drug perturbation associations by differential expression of gene following drug perturbation
Measurement: gene expression by RNA-seq

Increased expression (100):
DST, CENPF, NPM1, SLC4A7, SLK, TSC22D1, MKI67, IL1RAPL1, PDE10A, TOP2A, UBE2E3, CAPRIN2, NUP58, EEF1A1, CFAP299, HNRNPA1, FXR1, RAB27B, RPS12, HNRNPA2B1, SFPQ, TPM3, CAMTA1, AHCTF1, NCKAP1,
RPS7, WDR43, OGT, STAT1, BIRC2, MYH9, KLC1, HNRNPDL, COL5A2, MACF1, RPL3, SREK1, ATP13A3, ACTR3, GBE1, MSN, EFNA5, SRSF11, TRIP12, CCNL1, ECPAS, RTTN, BCLAF1, SDK1, SPTBN1,
PUM2, IMMP2L, FNIP1, SCAF4, PDE4D, RAPH1, WARS1, WAC, XPO1, EIF4G1, ASPM, SS18, USP12, SMC4, SRSF4, SMG1, CADM2, SERPINA3, PAPOLA, HNRNPM, HSPA4, DIAPH3, MAT2A, ANKRD36, RFFL,
FERMT1, YWHAE, FUBP1, PANK3, APOLD1, UBA6, SLC35F5, TBL1X, HNRNPH1, CNBP, ITPR3, CKAP5, RBM26, CSMD3, TFPI, RYK, EIF4G2, HNRNPA3, RAD23B, TPX2, ZNF160, HNRNPH3, ZFAND3, SF3B1, ADAM10

Decreased expression (100):
- GAPDH (glyceraldehyde-3-phosphate dehydrogenase)
- VIM (vimentin)
- HSP90B1 (heat shock protein 90 beta family member 1)
- HSPA5 (heat shock protein family A (Hsp70) member 5)
- TMSB10 (thymosin beta 10)
- MT2A (metallothionein 2A)
- TMSB4X (thymosin beta 4 X-linked)
- TM4SF1 (transmembrane 4 L six family member 1)
- ACTG1 (actin gamma 1)
- LOC112694756 (uncharaterized LOC112694756)
- CD44 (CD44 molecule (IN blood group))
- GPRC5A (G protein-coupled receptor class C group 5 member A)
- PABPC1 (poly(A) binding protein cytoplasmic 1)
- SCD (stearoyl-CoA desaturase)
- DLG1 (discs large MAGUK scaffold protein 1)
- MAP1LC3B (microtubule associated protein 1 light chain 3 beta)
- TXNRD1 (thioredoxin reductase 1)
- RAB7A (RAB7A, member RAS oncogene family)
- EIF1 (eukaryotic translation initiation factor 1)
- FTL (ferritin light chain)
- SMURF2 (SMAD specific E3 ubiquitin protein ligase 2)
- CANX (calnexin)
- AHNAK (AHNAK nucleoprotein)
- RUNX1 (RUNX family transcription factor 1)
- ERO1A (endoplasmic reticulum oxidoreductase 1 alpha)
- MT1X (metallothionein 1X)
- EIF4A1 (eukaryotic translation initiation factor 4A1)
- UBC (ubiquitin C)
- LDHA (lactate dehydrogenase A)
- PTMA (prothymosin alpha)
- JMJD1C (jumonji domain containing 1C)
- SRGN (serglycin)
- P4HB (prolyl 4-hydroxylase subunit beta)
- HDLBP (high density lipoprotein binding protein)
- S100A10 (S100 calcium binding protein A10)
- RPL8 (ribosomal protein L8)
- TNFRSF10D (TNF receptor superfamily member 10d)
- GCLM (glutamate-cysteine ligase modifier subunit)
- RPLP1 (ribosomal protein lateral stalk subunit P1)
- HMGA1 (high mobility group AT-hook 1)
- JUN (Jun proto-oncogene, AP-1 transcription factor subunit)
- TPT1 (tumor protein, translationally-controlled 1)
- GNAS (GNAS complex locus)
- SEPTIN7 (septin 7)
- EMP1 (epithelial membrane protein 1)
- POLR2A (RNA polymerase II subunit A)
- MT1E (metallothionein 1E)
- LMAN1 (lectin, mannose binding 1)
- FBXO11 (F-box protein 11)
- HSP90AA1 (heat shock protein 90 alpha family class A member 1)
- EGR1 (early growth response 1)
- ANXA2 (annexin A2)
- AP2B1 (adaptor related protein complex 2 subunit beta 1)
- PKM (pyruvate kinase M1/2)
- SERPINE1 (serpin family E member 1)
- FUS (FUS DNA/RNA binding protein)
- APP (amyloid beta precursor protein)
- H1-0 (H1.0 linker histone)
- SRGAP1 (SLIT-ROBO Rho GTPase activating protein 1)
- BPTF (bromodomain PHD finger transcription factor)
- TFRC (transferrin receptor)
- NPR2 (natriuretic peptide receptor 2)
- PDIA3 (protein disulfide isomerase family A member 3)
- RPS23 (ribosomal protein S23)
- MORF4L2 (mortality factor 4 like 2)
- MYOF (myoferlin)
- SQSTM1 (sequestosome 1)
- RGS4 (regulator of G protein signaling 4)
- EHBP1 (EH domain binding protein 1)
- IARS1 (isoleucyl-tRNA synthetase 1)
- P4HA1 (prolyl 4-hydroxylase subunit alpha 1)
- SLC38A1 (solute carrier family 38 member 1)
- IGF2BP3 (insulin like growth factor 2 mRNA binding protein 3)
- RPL19 (ribosomal protein L19)
- AKAP9 (A-kinase anchoring protein 9)
- TPI1 (triosephosphate isomerase 1)
- KPNB1 (karyopherin subunit beta 1)
- RSL1D1 (ribosomal L1 domain containing 1)
- KHDRBS1 (KH RNA binding domain containing, signal transduction associated 1)
- TRIO (trio Rho guanine nucleotide exchange factor)
- USP34 (ubiquitin specific peptidase 34)
- PRDX1 (peroxiredoxin 1)
- NDRG1 (N-myc downstream regulated 1)
- EZR (ezrin)
- RPS24 (ribosomal protein S24)
- YWHAZ (tyrosine 3-monooxygenase/tryptophan 5-monooxygenase activation protein zeta)
- RERE (arginine-glutamic acid dipeptide repeats)
- WDR45B (WD repeat domain 45B)
- ZMYND8 (zinc finger MYND-type containing 8)
- ASH1L (ASH1 like histone lysine methyltransferase)
- FMNL2 (formin like 2)
- GLG1 (golgi glycoprotein 1)
- TOP1 (DNA topoisomerase I)
- SGK1 (serum/glucocorticoid regulated kinase 1)
- ASAP2 (ArfGAP with SH3 domain, ankyrin repeat and PH domain 2)
- LOXL2 (lysyl oxidase like 2)
- PRKRIP1 (PRKR interacting protein 1)
- RPS6 (ribosomal protein S6)
- CLIP2 (CAP-Gly domain containing linker protein 2)
- RPS15 (ribosomal protein S15)
